LJP006 PC3 24H-WYE-125132-0.37
Homo sapiens, Enrichr library LINCS L1000 Chem Pert

Set type: genes differentially expressed after treatment with a drug or compound
Resource: https://clue.io/

Up-regulated or higher (149):
- ABCC3 (ATP binding cassette subfamily C member 3)
- AGR2 (anterior gradient 2, protein disulphide isomerase family member)
- AMDHD2 (amidohydrolase domain containing 2)
- AMIGO2 (adhesion molecule with Ig like domain 2)
- AMOTL2 (angiomotin like 2)
- ATP6V1D (ATPase H+ transporting V1 subunit D)
- ATP9A (ATPase phospholipid transporting 9A)
- BASP1 (brain abundant membrane attached signal protein 1)
- BHLHE41 (basic helix-loop-helix family member e41)
- CALCOCO1 (calcium binding and coiled-coil domain 1)
- CCN1 (cellular communication network factor 1)
- CCN2 (cellular communication network factor 2)
- CCNG2 (cyclin G2)
- CD59 (CD59 molecule (CD59 blood group))
- CDK5RAP3 (CDK5 regulatory subunit associated protein 3)
- CDKN1B (cyclin dependent kinase inhibitor 1B)
- CEACAM6 (CEA cell adhesion molecule 6)
- CFD (complement factor D)
- CIRBP (cold inducible RNA binding protein)
- COLEC12 (collectin subfamily member 12)
- CTSA (cathepsin A)
- CTSD (cathepsin D)
- CXCL12 (C-X-C motif chemokine ligand 12)
- CYBRD1 (cytochrome b reductase 1)
- DEPTOR (DEP domain containing MTOR interacting protein)
- DGLUCY (D-glutamate cyclase)
- DHRS3 (dehydrogenase/reductase 3)
- DSP (desmoplakin)
- DUSP4 (dual specificity phosphatase 4)
- EFEMP1 (EGF-like fibulin extracellular matrix protein 1)
- EFEMP2 (EGF-like fibulin extracellular matrix protein 2)
- EFNA1 (ephrin A1)
- EGFR (epidermal growth factor receptor)
- EIF3H (eukaryotic translation initiation factor 3 subunit H)
- EIF4A2 (eukaryotic translation initiation factor 4A2)
- EMP1 (epithelial membrane protein 1)
- ERBB2 (erb-b2 receptor tyrosine kinase 2)
- FABP4 (fatty acid binding protein 4)
- FAXDC2 (fatty acid hydroxylase domain containing 2)
- FN1 (fibronectin 1)
- FOXO4 (forkhead box O4)
- FUCA1 (alpha-L-fucosidase 1)
- GADD45B (growth arrest and DNA damage inducible beta)
- GAS6 (growth arrest specific 6)
- GASK1B (golgi associated kinase 1B)
- GOLGA8A (golgin A8 family member A)
- GOLGA8B (golgin A8 family member B)
- GPNMB (glycoprotein nmb)
- GPRC5A (G protein-coupled receptor class C group 5 member A)
- GPX1 (glutathione peroxidase 1)
- GPX3 (glutathione peroxidase 3)
- GRIA2 (glutamate ionotropic receptor AMPA type subunit 2)
- H2AC6 (H2A clustered histone 6)
- HACD1 (3-hydroxyacyl-CoA dehydratase 1)
- HBP1 (HMG-box transcription factor 1)
- HEXA (hexosaminidase subunit alpha)
- HMGA2 (high mobility group AT-hook 2)
- HOOK2 (hook microtubule tethering protein 2)
- HSD17B11 (hydroxysteroid 17-beta dehydrogenase 11)
- HSPA1A (heat shock protein family A (Hsp70) member 1A)
- HSPG2 (heparan sulfate proteoglycan 2)
- IGBP1 (immunoglobulin binding protein 1)
- IGF1R (insulin like growth factor 1 receptor)
- IGFBP6 (insulin like growth factor binding protein 6)
- IGFBP7 (insulin like growth factor binding protein 7)
- IRS2 (insulin receptor substrate 2)
- ITPRID2 (ITPR interacting domain containing 2)
- KAT6B (lysine acetyltransferase 6B)
- KRT18 (keratin 18)
- KRT19 (keratin 19)
- KRT7 (keratin 7)
- KRT8 (keratin 8)
- LAMA3 (laminin subunit alpha 3)
- LAMB2 (laminin subunit beta 2)
- LDOC1 (LDOC1 regulator of NFKB signaling)
- LEPROT (leptin receptor overlapping transcript)
- LETMD1 (LETM1 domain containing 1)
- LXN (latexin)
- MARCHF6 (membrane associated ring-CH-type finger 6)
- MET (MET proto-oncogene, receptor tyrosine kinase)
- MFAP5 (microfibril associated protein 5)
- MTMR11 (myotubularin related protein 11)
- MVP (major vault protein)
- MXI1 (MAX interactor 1, dimerization protein)
- MYL9 (myosin light chain 9)
- MZF1 (myeloid zinc finger 1)
- NEAT1 (nuclear paraspeckle assembly transcript 1)
- NEK9 (NIMA related kinase 9)
- NET1 (neuroepithelial cell transforming 1)
- NISCH (nischarin)
- NOP53 (NOP53 ribosome biogenesis factor)
- NPIPA1 (nuclear pore complex interacting protein family member A1)
- NR1D2 (nuclear receptor subfamily 1 group D member 2)
- NT5E (5'-nucleotidase ecto)
- OGT (O-linked N-acetylglucosamine (GlcNAc) transferase)
- ORAI3 (ORAI calcium release-activated calcium modulator 3)
- OSBPL1A (oxysterol binding protein like 1A)
- P4HTM (prolyl 4-hydroxylase, transmembrane)
- PBXIP1 (PBX homeobox interacting protein 1)
- PDGFD (platelet derived growth factor D)
- PILRB (paired immunoglobin like type 2 receptor beta)
- PLCB4 (phospholipase C beta 4)
- PLSCR4 (phospholipid scramblase 4)
- PNRC1 (proline rich nuclear receptor coactivator 1)
- PRSS23 (serine protease 23)
- PSAP (prosaposin)
- PTGS2 (prostaglandin-endoperoxide synthase 2)
- PTPRO (protein tyrosine phosphatase receptor type O)
- PTX3 (pentraxin 3)
- RARRES1 (retinoic acid receptor responder 1)
- RBKS (ribokinase)
- RGS5 (regulator of G protein signaling 5)
- RND3 (Rho family GTPase 3)
- RPL31 (ribosomal protein L31)
- RSRP1 (arginine and serine rich protein 1)
- S100P (S100 calcium binding protein P)
- SAT1 (spermidine/spermine N1-acetyltransferase 1)
- SELENOP (selenoprotein P)
- SERINC3 (serine incorporator 3)
- SERPINE1 (serpin family E member 1)
- SMAD3 (SMAD family member 3)
- SNHG32 (small nucleolar RNA host gene 32)
- SORBS2 (sorbin and SH3 domain containing 2)
- SORL1 (sortilin related receptor 1)
- SOX4 (SRY-box transcription factor 4)
- SOX9 (SRY-box transcription factor 9)
- SPSB3 (splA/ryanodine receptor domain and SOCS box containing 3)
- SQSTM1 (sequestosome 1)
- SRSF5 (serine and arginine rich splicing factor 5)
- SRSF6 (serine and arginine rich splicing factor 6)
- ST13 (ST13 Hsp70 interacting protein)
- TFPI (tissue factor pathway inhibitor)
- TFPI2 (tissue factor pathway inhibitor 2)
- TGFBR2 (transforming growth factor beta receptor 2)
- THBS1 (thrombospondin 1)
- TIMP3 (TIMP metallopeptidase inhibitor 3)
- TM4SF1 (transmembrane 4 L six family member 1)
- TNFRSF11B (TNF receptor superfamily member 11b)
- TPP1 (tripeptidyl peptidase 1)
- TRAPPC6A (trafficking protein particle complex subunit 6A)
- TSPAN4 (tetraspanin 4)
- TXNIP (thioredoxin interacting protein)
- UGCG (UDP-glucose ceramide glucosyltransferase)
- VAMP8 (vesicle associated membrane protein 8)
- VAT1 (vesicle amine transport 1)
- VEGFC (vascular endothelial growth factor C)
- WSB1 (WD repeat and SOCS box containing 1)
- ZNF91 (zinc finger protein 91)
- ZSCAN18 (zinc finger and SCAN domain containing 18)

Down-regulated or lower (78):
ELOVL6 LSM5 TSEN2 DDIT4 CDC6 SFN SLC7A11 UCHL1 GCLM SCD GINS1 GLRX2 DESI2 FEN1 SKP2 RNF138 ACOT7 CALML3 PIK3R3 HSPA14 CEP15 S100A2 DBI PBK TFRC
DTL STRA13 ATAD2 CCNE2 RRM2 IL1R2 CYB5A FASN FKBP1B BNIP3 OIP5 MLLT11 CXCL14 CSTA IL1RN CCND3 MAPKAPK3 MAD2L1 SNRPA1 TMSB15A PRKCB PSAT1 MAP1A GMNN FADS1
ARG2 E2F2 TUBG1 SNX10 GGCT AQP3 MCM10 ACAT2 LMO4 GINS2 MMP12 DBF4 GBP1 ICMT MCM3 COL1A2 S100A9 MYBL2 TDO2 PPP1R3C MCM6 CDC25A INSIG1 LEF1 CDC7
POLE2 DSCC1 PMAIP1
